Gene set: Genes Up-Regulated In HttQ74 Changed Genes Before Transgene Induction In PC12 Cells GSE10581
Species: Mus musculus
Database: Enrichr library HDSigDB Mouse 2021
Study: GSE10581
Set type: gene signatures collected for Huntington's disease research
Resource: https://www.hdinhd.org/

Genes (14):
Hoxc10, Hormad2, Hoxb5, Pde9a, Mgst3, Mfge8, Ubc, Ubb, Ccl7, Nnmt, Acy3, Cald1, Rgs2, C9
